Gene set: LY-2584702 (tosylate salt)_HepG2/C3A
Species: Homo sapiens
Database: Harmonizome dataset Tahoe Therapeutics Tahoe 100M Perturbation Atlas
Description: LY-2584702 (tosylate salt) perturbation in HepG2/C3A cell line (Tahoe Therapeutics)
Set type: drug perturbation
Association: gene-drug perturbation associations by differential expression of gene following drug perturbation
Measurement: gene expression by RNA-seq

Increased expression (100):
- IGF2 (insulin like growth factor 2)
- AKAP12 (A-kinase anchoring protein 12)
- IGFBP1 (insulin like growth factor binding protein 1)
- DCBLD2 (discoidin, CUB and LCCL domain containing 2)
- GPC6 (glypican 6)
- EXT1 (exostosin glycosyltransferase 1)
- MAML2 (mastermind like transcriptional coactivator 2)
- EHBP1 (EH domain binding protein 1)
- TPT1 (tumor protein, translationally-controlled 1)
- NPAS2 (neuronal PAS domain protein 2)
- ATXN1 (ataxin 1)
- PLCB1 (phospholipase C beta 1)
- FRMD5 (FERM domain containing 5)
- ASPH (aspartate beta-hydroxylase)
- SAMD4A (sterile alpha motif domain containing 4A)
- SLC38A2 (solute carrier family 38 member 2)
- STAT1 (signal transducer and activator of transcription 1)
- SVIL (supervillin)
- GMDS (GDP-mannose 4,6-dehydratase)
- MAGI2 (membrane associated guanylate kinase, WW and PDZ domain containing 2)
- HIVEP2 (HIVEP zinc finger 2)
- ZBTB20 (zinc finger and BTB domain containing 20)
- ITGA2 (integrin subunit alpha 2)
- RNF213 (ring finger protein 213)
- FOXP1 (forkhead box P1)
- RPL37A (ribosomal protein L37a)
- SOX5 (SRY-box transcription factor 5)
- ISG15 (ISG15 ubiquitin like modifier)
- ROBO1 (roundabout guidance receptor 1)
- RIGI (RNA sensor RIG-I)
- PTCHD4 (patched domain containing 4)
- NRIP1 (nuclear receptor interacting protein 1)
- FAM135A (family with sequence similarity 135 member A)
- APOA2 (apolipoprotein A2)
- FAT1 (FAT atypical cadherin 1)
- AHR (aryl hydrocarbon receptor)
- SMURF1 (SMAD specific E3 ubiquitin protein ligase 1)
- ARHGAP9 (Rho GTPase activating protein 9)
- CP (ceruloplasmin)
- OSMR (oncostatin M receptor)
- RPS29 (ribosomal protein S29)
- ABTB2 (ankyrin repeat and BTB domain containing 2)
- DLC1 (DLC1 Rho GTPase activating protein)
- RPLP2 (ribosomal protein lateral stalk subunit P2)
- SPATS2L (spermatogenesis associated serine rich 2 like)
- ACTG1 (actin gamma 1)
- RPL31 (ribosomal protein L31)
- ITGAV (integrin subunit alpha V)
- STK39 (serine/threonine kinase 39)
- GRB10 (growth factor receptor bound protein 10)
- EIF2AK2 (eukaryotic translation initiation factor 2 alpha kinase 2)
- IFI6 (interferon alpha inducible protein 6)
- LRMDA (leucine rich melanocyte differentiation associated)
- FHIT (fragile histidine triad diadenosine triphosphatase)
- RPS6KA3 (ribosomal protein S6 kinase A3)
- NHSL1 (NHS like 1)
- ABTB3 (ankyrin repeat and BTB domain containing 3)
- PARP14 (poly(ADP-ribose) polymerase family member 14)
- LIMS1 (LIM zinc finger domain containing 1)
- RAD51B (RAD51 paralog B)
- PITPNC1 (phosphatidylinositol transfer protein cytoplasmic 1)
- RPS23 (ribosomal protein S23)
- SRGAP1 (SLIT-ROBO Rho GTPase activating protein 1)
- LRRFIP1 (LRR binding FLII interacting protein 1)
- FNDC3B (fibronectin type III domain containing 3B)
- NACA (nascent polypeptide associated complex subunit alpha)
- KYNU (kynureninase)
- SP100 (SP100 nuclear body protein)
- FILIP1L (filamin A interacting protein 1 like)
- NR3C1 (nuclear receptor subfamily 3 group C member 1)
- TTC28 (tetratricopeptide repeat domain 28)
- VCL (vinculin)
- FRK (fyn related Src family tyrosine kinase)
- DHRS2 (dehydrogenase/reductase 2)
- RBBP6 (RB binding protein 6, ubiquitin ligase)
- VCAN (versican)
- EEF1A1 (eukaryotic translation elongation factor 1 alpha 1)
- MAST4 (microtubule associated serine/threonine kinase family member 4)
- PTPRK (protein tyrosine phosphatase receptor type K)
- MYO1E (myosin IE)
- ERRFI1 (ERBB receptor feedback inhibitor 1)
- SLC6A14 (solute carrier family 6 member 14)
- JMJD1C (jumonji domain containing 1C)
- DNAH17 (dynein axonemal heavy chain 17)
- MX1 (MX dynamin like GTPase 1)
- ITGA6 (integrin subunit alpha 6)
- MAPK8 (mitogen-activated protein kinase 8)
- ANKRD10 (ankyrin repeat domain 10)
- MRTFA (myocardin related transcription factor A)
- KRT23 (keratin 23)
- SPATA13 (spermatogenesis associated 13)
- IGFBP3 (insulin like growth factor binding protein 3)
- CSGALNACT2 (chondroitin sulfate N-acetylgalactosaminyltransferase 2)
- CALM1 (calmodulin 1)
- TRIP12 (thyroid hormone receptor interactor 12)
- SCN9A (sodium voltage-gated channel alpha subunit 9)
- OAS3 (2'-5'-oligoadenylate synthetase 3)
- BCAR3 (BCAR3 adaptor protein, NSP family member)
- PAWR (pro-apoptotic WT1 regulator)
- RPL7A (ribosomal protein L7a)

Decreased expression (100):
- SERPINA1 (serpin family A member 1)
- SERPINE1 (serpin family E member 1)
- FBF1 (Fas binding factor 1)
- C3 (complement C3)
- HSP90AB1 (heat shock protein 90 alpha family class B member 1)
- HSP90B1 (heat shock protein 90 beta family member 1)
- PLOD2 (procollagen-lysine,2-oxoglutarate 5-dioxygenase 2)
- GPC3 (glypican 3)
- ENO1 (enolase 1)
- GAPDH (glyceraldehyde-3-phosphate dehydrogenase)
- P4HA1 (prolyl 4-hydroxylase subunit alpha 1)
- APOB (apolipoprotein B)
- EEF2 (eukaryotic translation elongation factor 2)
- SCD (stearoyl-CoA desaturase)
- ERO1A (endoplasmic reticulum oxidoreductase 1 alpha)
- PCBP2 (poly(rC) binding protein 2)
- RPLP1 (ribosomal protein lateral stalk subunit P1)
- SDC4 (syndecan 4)
- LOC112694756 (uncharaterized LOC112694756)
- EIF3A (eukaryotic translation initiation factor 3 subunit A)
- GOLGA4 (golgin A4)
- UBC (ubiquitin C)
- SOS1 (SOS Ras/Rac guanine nucleotide exchange factor 1)
- RPS27A (ribosomal protein S27a)
- VEGFA (vascular endothelial growth factor A)
- LDHA (lactate dehydrogenase A)
- ELL2 (elongation factor for RNA polymerase II 2)
- MATR3 (matrin 3)
- NDRG1 (N-myc downstream regulated 1)
- HSPD1 (heat shock protein family D (Hsp60) member 1)
- ID2 (inhibitor of DNA binding 2)
- FTL (ferritin light chain)
- EPAS1 (endothelial PAS domain protein 1)
- DDIT4 (DNA damage inducible transcript 4)
- YBX1 (Y-box binding protein 1)
- PABPC1 (poly(A) binding protein cytoplasmic 1)
- TRIM26 (tripartite motif containing 26)
- JUN (Jun proto-oncogene, AP-1 transcription factor subunit)
- KTN1 (kinectin 1)
- RPS6 (ribosomal protein S6)
- PDIA3 (protein disulfide isomerase family A member 3)
- APOE (apolipoprotein E)
- HSPA5 (heat shock protein family A (Hsp70) member 5)
- TBC1D8 (TBC1 domain family member 8)
- PRRC2C (proline rich coiled-coil 2C)
- RPL12 (ribosomal protein L12)
- MARCKS (myristoylated alanine rich protein kinase C substrate)
- ACSL4 (acyl-CoA synthetase long chain family member 4)
- TAX1BP1 (Tax1 binding protein 1)
- WDR45B (WD repeat domain 45B)
- PKM (pyruvate kinase M1/2)
- FTH1 (ferritin heavy chain 1)
- P4HB (prolyl 4-hydroxylase subunit beta)
- GNAS (GNAS complex locus)
- DSCAM (DS cell adhesion molecule)
- LMAN1 (lectin, mannose binding 1)
- KDM3A (lysine demethylase 3A)
- NEDD9 (neural precursor cell expressed, developmentally down-regulated 9)
- CTNNA1 (catenin alpha 1)
- SRRM1 (serine and arginine repetitive matrix 1)
- PPIG (peptidylprolyl isomerase G)
- RBM25 (RNA binding motif protein 25)
- PTMA (prothymosin alpha)
- ANKRD1 (ankyrin repeat domain 1)
- AHNAK (AHNAK nucleoprotein)
- NPEPPS (aminopeptidase puromycin sensitive)
- ZNF207 (zinc finger protein 207)
- CPE (carboxypeptidase E)
- RBPJ (recombination signal binding protein for immunoglobulin kappa J region)
- CST3 (cystatin C)
- OGA (O-GlcNAcase)
- HDLBP (high density lipoprotein binding protein)
- TMEM123 (transmembrane protein 123)
- LYZ (lysozyme)
- PEG10 (paternally expressed 10)
- TOP1 (DNA topoisomerase I)
- MALT1 (MALT1 paracaspase)
- NIPBL (NIPBL cohesin loading factor)
- NUCKS1 (nuclear casein kinase and cyclin dependent kinase substrate 1)
- AKAP9 (A-kinase anchoring protein 9)
- PDE8A (phosphodiesterase 8A)
- HELZ (helicase with zinc finger)
- CANX (calnexin)
- POLR2A (RNA polymerase II subunit A)
- CALR (calreticulin)
- PIK3C2A (phosphatidylinositol-4-phosphate 3-kinase catalytic subunit type 2 alpha)
- PDIA6 (protein disulfide isomerase family A member 6)
- NAMPT (nicotinamide phosphoribosyltransferase)
- PHKB (phosphorylase kinase regulatory subunit beta)
- WWC2 (WW and C2 domain containing 2)
- APOA1 (apolipoprotein A1)
- ARID4B (AT-rich interaction domain 4B)
- CEMIP2 (cell migration inducing hyaluronidase 2)
- QKI (QKI, KH domain containing RNA binding)
- PNISR (PNN interacting serine and arginine rich protein)
- GLG1 (golgi glycoprotein 1)
- RPL34 (ribosomal protein L34)
- SOD2 (superoxide dismutase 2)
- CAMTA1 (calmodulin binding transcription activator 1)
- MT1X (metallothionein 1X)
